NR2F2 KD HUMAN GSE47438 CREEDSID GENE 2217 UP
Homo sapiens, ChEA3 benchmark signatures

Content: genes that go up after a single transcription factor is knocked out, knocked down or overexpressed (GEO study)

Genes (326):
ALCAM, VEZF1, LAIR1, SLC7A5, TMSB4X, ACTB, MTCH1, CLIC1, PRNP, TMEM256, MAPK6, CTXN1, S100A10, IFITM2, PAMR1, COMMD3, SRSF9, ITGA5, RPL30, RPS10, RPL19, COXFA4, ACTG1, GBE1, CREB3L2,
NDUFA1, SLC30A7, SH2B3, CMTM7, CD81, PSMD2, CALM2, PLOD1, ITPR3, FTL, PARP4, UROS, RPL22, DUSP5, CAB39, LY96, UBASH3B, POLR2G, SHMT2, ENC1, TUBA1B, MTAP, NDUFS4, CYC1, RPL41,
VDAC3, CTNNA1, LPP, NRIP1, EEF1G, GSDME, MARCHF4, ATP5MG, SLC20A1, TMED3, FEZ2, SHC1, SERTAD2, TIMP1, HMGN1, CYB5R3, URM1, MSRB2, RPL13AP6, HGS, CARD10, TMEM181, RPS25, RPL18A, LDHB,
ANXA2, AOX1, PLAT, PON2, PSMB2, SPRY2, EPRS1, TOMM7, TMBIM6, UBB, CTSB, LUZP1, BCL2L1, B2M, LXN, NIBAN2, EIF3D, RBM22, LYRM1, RPS2, DAB2, SERPINB2, DPY19L1, ATP6AP2, GNAS,
TPM1, TMCO1, MFGE8, FARSB, NECTIN3, GSTK1, NCOA4, EIF2B2, GLIPR2, HDAC1, ITGA3, NETO2, LLGL1, ANAPC13, ERRFI1, KLF2, KRT7, NABP1, NEDD8, ISG20, RPL38, DDX10, NUCB1, VAMP3, NUCKS1,
MAP4K2, TRNP1, PLS3, CTHRC1, DUSP3, TCF25, EEF1A1, NECAP1, LOX, TM4SF1, HSBP1, IL18, SOX9, MYL6B, LPXN, UAP1, DAZAP2, FLNB, COL6A1, CFL1, MED20, YWHAQ, RHOBTB3, ADD1, SH3KBP1,
MYOF, CTDSP2, RPSA, POLE3, RPS12, SEC11A, TMEM106C, PPP2R1A, KLF6, AKR1B1, SPATS2L, PLGRKT, ARL2, EIF3E, NT5E, UHMK1, CEBPB, FSTL1, CSNK2B, OSTF1, PLAU, AHCY, MYL12B, ALDH1A3, FERMT2,
PGM1, AGO2, S100A16, ITGB1, ARHGDIB, TRIM8, VGLL4, ESM1, VPS29, PLSCR3, NUDC, SLC7A5P2, RPS11, MLEC, RAB40B, F2R, RPS18, SH3BGRL3, CTNNAL1, RPS27, ARID5B, PFN1, SASH1, FOSL1, TACC1,
PFDN5, DCBLD2, TMEM131, NDUFA7, PPP1R14B, CDK6, JUND, EMD, FKBP1A, PPA1, RAC2, RPS6, NDUFB7, TMEM43, TSPAN3, DKK1, WDFY1, CPED1, NPC2, TPT1, MANF, PCOLCE, ECH1, LAMC1, RSL1D1,
S100A6, CAP2, CST3, ADRB2, RPL13AP20, PRSS23, GNPDA1, RPL21, FBN2, ECI2, TMED9, TOMM34, SPANXD, RHOC, TSPO, PSAP, RPS27A, RPL27, SERBP1, OXSR1, MLPH, COLEC12, ATRAID, MYH9, RPL4,
CD44, CYBRD1, HINT1, SLC9A1, EFEMP1, TOX2, GPX4, IER3, ERGIC3, FOXD1, RPS27L, FAM3C, FJX1, LAMP1, PIK3R2, BCAR3, BEX3, COX6C, RAB22A, NUDT5, RAB31, SUV39H1, NOP53, ZCCHC9, ZNF486,
YWHAZ, MAP3K7CL, FSCN1, SEPTIN2, GAPDH, DKK3, NCSTN, CDH5, ACO1, KRT81, LASP1, CNN3, ATP6AP1, ATP5F1EP2, MYL6, DPP9, MRPL36, RAB8B, STING1, TNFRSF12A, H3P6, E2F3, EHD1, ARL2BP, RPS29,
MYL12A, NOL7, ALDH7A1, PRDX5, GNS, MOK, MARCKSL1, TMSB10, TRAM1, RPL12, TXNDC17, ANXA5, TGFBI, PPP1R18, MARCKS, CACNA2D4, UPP1, OCIAD2, PJA2, GMFB, ANXA1, RPL6, RFTN1, SF3B6, JUN,
CTTN
